Set: BRD-A24396574_celastrol_HT29_24_h_3.33_um
Species: Homo sapiens
Database: Harmonizome dataset LINCS L1000 CMAP Signatures of Differentially Expressed Genes for Small Molecules
Set type: small molecule perturbation
Association: gene-small molecule associations by differential expression of gene following small molecule perturbation
Measurement: gene expression by L1000 assay

Increased expression (47):
HTATIP2, PLPP3, BEX1, HMOX1, GDPD5, DEFB1, 1060P11.3, FOSL1, SQSTM1, CD36, EPCAM, LAMP3, PRUNE2, ASNS, CTSL, DUSP5, TFAP2C, PLAAT3, CXCL8, DDIT3, DDIT4, ADM, GLRX, PROM1, C14orf132,
SLC7A11, CTSA, SERPINB2, KRT18, GPNMB, G6PD, CITED2, TENT5A, SLC5A3, CADM1, S100A12, CEBPA, ASS1, MLLT11, DSP, NQO1, CYB5R2, CD55, EIF4EBP1, SLC3A2, TPBG, CPT1A

Decreased expression (33):
ARHGDIB, C7, CCL5, CCND2, CDC42, CDC5L, CDK1, CFH, COL3A1, CPB1, CXCL10, CYTL1, ENC1, GATA2, GBP1, GOLT1B, GZMA, HLA-DRA, ID3, IFITM1, LOXL1, LRRC17, MED21, NR2F2, PDLIM3,
RGS2, RGS5, RPS6KA1, SERPINE2, TAGLN, TOP2A, TYMS, WASHC4
